# Fl Bmscs Lentivirus Respectively GSE120244 1

Organism: Mus musculus
Source: Enrichr library RNAseq Automatic GEO Signatures Mouse
Set type: genes differentially expressed between conditions of a GEO RNA-seq study

Up-regulated or higher (250):
2310033P09Rik, Aars1, Acta1, Acvrl1, Adss1, Aldoa, Angptl2, Ankrd1, Ankrd28, Anxa1, Anxa5, Ap1s1, Apex1, Apobr, Apoe, Asb4, Bin1, C1qb, C1qtnf5, Ca8, Calcoco1, Cavin3, Ccdc85b, Ccl6, Cd200,
Cd4, Cd5l, Cd68, Cd9, Cdc42ep3, Cdh24, Chst12, Prn, Cited2, Ckb, Cobl, Col1a1, Col1a2, Col3a1, Col6a3, Cotl1, Cpe, Cst3, Ctsd, Ctsl, Ctxn1, Ctxnd1, Cul7, Cul9, Dapk3,
Ddah2, Dlgap4, Dmpk, Dnpep, Ecm1, Edil3, Edn1, Ehbp1l1, Eif4ebp1, Eno1, Entrep3, Esyt1, Etv4, Eva1b, Fabp5, Fam89b, Fau, Fes, Fhdc1, Fhl3, Frmd8, G6pdx, Gapdh, Gas2l1, Gba1,
Rgs16, Gdpd5, Gipc1, Glul, Gm10359, Gm12671, GM20425, Gm28551, Gm4149, Gm42674, Gm5148, Gm5537, Gm6311, Gm8355, Gpx1, Grem2, Gstm1, Gstp1, Gusb, Gzmd, Hcfc1r1, Hoxc5, Hspb1, Htr1b, Dap,
Id2, Ifi30, Igf1, Igfbp2, Il18bp, Il1rn, Inf2, Isyna1, Itga5, Jmjd8, Jun, Jup, Klc4, Lgals3, Limk1, Lims2, Lmf2, Loxl1, Lratd2, Lrrc15, Lsp1, Ly6a, Ly6e, Lyz2, Malrd1,
Map1lc3b, Map7d1, Metrnl, Mid1ip1, Midn, Mmp12, Mmp17, Mmp23, Mrc1, Psap, Myh11, Myl12b, Nme3, Nnat, Npc2, Nt5dc2, Nxph3, Oaf, Oplah, P4ha2, Pagr1a, Pcbp4, Pcdh1, Pcdh20, Pck2,
Pcsk7, Pdf, Pdk2, Pfkl, Pfkm, Pfkp, Pgam1, Phlda1, Pld3, Plekho1, Plin2, Plod1, Plod3, Podnl1, Pofut4, Postn, Ppic, Ppme1, Prkcsh, Prr7, Pgf, Ptprz1, Rac3, Rb1cc1, Rbpj-ps3,
Rcn3, Rem1, Rgs3, Rgs4, Ripk2, RP23-325D10.3, RP24-560O24.2, Rpl36, Rpl41, Rps15, Rps21, Rpsa-ps10, Rusc1, S100a11, S100a4, S100a6, Sat1, Sco2, Selenom, Septin5, Serpinb2, Serpinf1, Sh3bgrl2, Sh3bgrl3, Sh3bp5l,
Siglec1, Siglecg, Slc13a5, Slc40a1, Slc6a17, Smtn, Snapc5, Snta1, Sox11, Sp7, Sparc, St3gal1, St8sia2, Stab1, Synpo2, Taf10, Tagln2, Tgfb2, Tgfbi, Tgm2, Thbs2, Thoc6, Thy1, Tinagl1, Tlcd1,
Tm2d2, Tmem132a, Tmem43, Tmsb10, Tmsb10b, Tnfrsf11b, Tnn, Tpi1, Trem2, Trim47, Tubb2a, Tubb2b, Tubb3, Txnl4a, Uba6, Ucp2, Unc119, Usp11, Vgf, Vim, Vps13d, Vsig10l, Wdr81, Wnt11, Zyx

Down-regulated or lower (250):
Synpo, Gm12896, Entrep2, Csgalnact1, Pappa, Gm13461, Tnfsf11, Cyp1b1, Pole, Nek2, 6820431F20Rik, Gm2223, Cemip, Gvin1, Kifc1, Slc24a3, Kmt2a, Errfi1, Hdgfl3, Irgm2, Dcbld2, Adgre1, Kmt2e, Man2a2, Malt1,
Zbtb26, Actg2, Adamts12, GM10800, Slc1a5, Ccna2, Ca6, Cenpf, Pik3r1, Ddr2, Usp18, Kif11, Clec4a1, Rnf213, Cd274, Hmgn2, Clec4e, Nrcam, Smc4, Medag, St3gal5, Gm15899, Gm12918, Tll1, Ltbp2,
Ctdspl, Kif26b, Tacc3, Pdzrn3, Anln, S1pr3, Ifit1, Timp3, Slfn8, Fgf7, Avil, Syn3, Sox4, Ifit3, Rassf2, GM15662, Tgfbr3, Cenpa, Zfpm2, Nuf2, Jak2, Esyt2, Slfn5, Ptar1, Prc1,
Slfn9, Hivep2, Sesn3, Atm, Dkk3, Zfp462, Tnrc18, Irs1, Lrrc32, Akap12, Trim30a, Gm45234, Nrip1, Smc2, Lars2, Ugt1a6a, Ern1, Rpl14-ps1, Samhd1, Kif20b, Ifih1, Tmem200a, Dennd4a, Rsbn1, C3,
Slc7a2, Ncor1, Samd9l, Cenpe, Arhgap5, Nid2, Dtx3l, Nfib, Zfp148, Slco2a1, Gvin2, Gtpbp8, Vcan, Smchd1, Lpar1, H2-Q6, Pkia, Sack1d, Tead1, Pdcd5-ps, Cep55, Rasgrp3, Man2a1, Slf1, Saa3,
Mbnl3, P4ha3, Kif4, Brinp3, Slitrk6, Mlkl, Acp5, Arpin, Daam2, Adamtsl4, Tgtp1, Top2a, Phyhd1, Kif20a, Iigp1, Hmga2, Col11a1, Eda, Col2a1, Bub1, Usp1, Plpp1, Lnpep, H2-Q7, Hs3st1,
H1f0, Cxcl12, Gm28539, Ncam1, Adgrl2, Mgat3, Hmmr, Gm42669, Eya4, Slc4a4, Ablim1, Svep1, Itpr1, Slc5a3, Tagln, Aldh1a2, Dpy19l1, Snx25, Ahnak, Palmd, Kntc1, Plscr2, Gm26992, Ddx60, Ptger4,
Cbx3-ps7, Vps54, Zbp1, Nrp1, Adamtsl3, Ntn1, Mmp16, Arhgap11a, Fzd1, Cask, Ckap2l, Setd2, Gpm6b, E2f7, Gm21985, Gxylt2, Apbb2, Fzd8, Adamts5, Pign, Il34, Vdr, Erdr1x, Pspc1, Cbx5,
Osbpl3, Galnt13, Gm14410, Ap2m1-ps, Lcn2, Slc13a3, Gm43540, Pde8a, Ncoa1, Ptx3, Sema3c, Adamts9, Dhrs3, F5, Thsd7a, Cdsn, Aspm, Ckap2, Nfkb1, Samd4, Sfrp1, Gm4724, Gm8203, Cip2a, Isg15,
Slc7a11, Nxt2, Erbin, Gm10182, Grem1, H2-Q4, Omd, Zeb1, Zc3hav1, Ackr4, Lrp13, Jpt2, Mcam, Pcdh18, Gabrb3, Npr3, Igfbp4, Ankrd44, Il1rl1, Slfn10, Ccn1, Phf11d, Diaph3, Prnd, Trim30d

Study: GSE120244
